Organism: Homo sapiens
Source: Harmonizome dataset CM4AI KOLF21J CRISPRi Gene Perturbation Atlas
Set type: gene perturbation
Association: gene-gene perturbation associations by differential expression of gene A following perturbation of gene B
Measurement: gene expression by RNA-seq

Increased expression (213):
CYP27B1, UCN, CCL27, SRL, CTRB1, OR2A14, NTRK1, ANKRD55, C3orf22, KLK6, FAM209B, PRSS50, PCDHAC2, SLC26A7, LITAFD, FAM180B, MS4A12, SMIM31, WDR87, SPOCK2, KIF19, WNT4, SV2B, CNR2, ARHGAP36,
LRRC56, CCL5, KIAA1755, PRICKLE4, SLC25A41, KRT23, SOX18, SACK1C, UNC13C, SCNN1G, SSTR5, PNOC, RFX6, UMOD, TSHZ1, CD33, ABCA4, FAM9C, PCDHGA12, TMEM121, KIF2B, SOWAHB, CCL3L3, PLXNB3, TRIM77,
SLC39A5, TDRD6, RGPD3, F2, GPT, MERTK, PRDM7, OSTN, LOC124900192, C10orf53, ASB4, TRIM37, KRT83, FRG2C, RHCG, SPI1, SATB1, TAS2R60, GIPC1, GIPC3, MPIG6B, H3C13, CIMAP1D, MS4A5, MOV10L1,
IL1R1, NPAP1, SLC5A1, PDE6C, RNF17, XPNPEP2, PIGR, HNF4A, ATP13A5, NKX2-4, DTHD1, PCDHB10, CKM, GOLGA7B, ZNF257, RASAL2, ATP2B3, SBSN, OR2I1, EBLN1, CLEC4D, IL36R, MAB21L1, ENTPD8, DRD2,
SHISA9, LMOD3, GRIN3B, PAGE4, BPIFB1, CCDC154, C2CD4A, MR1, ZNF703, LCT, ANKRD63, DUOX2, C2orf66, P2RX6, FBXO47, MEIS1, LMX1A, TTC24, SYT5, TEX29, ZNF831, GOLGA8T, MSMB, PLA2G2C, SLN,
TEX12, KLK2, PRR35, SPEF1, PIP, PRSS38, LOXHD1, ORM2, IL17REL, MBOAT4, SLITRK2, C5orf46, CYBB, CROCC2, AZIN2, OR14A2, RORC, PTPN7, NTSR2, TAF2, MMEL1, TTC36, CCNO, FOXP3, KIF4B,
GP1BB, MNX1, FBXO39, SPINT4, POTEI, FGF17, TCN1, CELF5, CFAP126, ADAM12, ZNF774, TXNRD1, PARD6A, RTCB, SLC31A1, BLCAP, SLC1A6, TRIP6, ANKRD37, PANK1, BCL2L2, COX16, MSI2, TMPRSS11A, HMCN1,
DHX58, TUBA1A, RPS8, APC2, RFX8, TRIM47, TSSK3, USP6NL, NFIB, ELP1, MED28, CDH15, NPPA, AFP, LAMA3, NME3, PFAS, ITGA2, LARGE1, DEF8, FER1L6, PMM2, NOP58, CAD, OARD1,
NFE2L1, ZNF285, REPS2, THBS2, TNPO1, SELENOS, SLC12A9, STAM2, DLGAP1, NDUFS7, SNF8, APP, DCLRE1C

Decreased expression (104):
- EHBP1L1 (EH domain binding protein 1 like 1)
- ARMCX6 (armadillo repeat containing X-linked 6)
- SNAP25 (synaptosome associated protein 25)
- FLNC (filamin C)
- SPMIP3 (sperm microtubule inner protein 3)
- GPR20 (G protein-coupled receptor 20)
- UBE2K (ubiquitin conjugating enzyme E2 K)
- PTGER2 (prostaglandin E receptor 2)
- GNAT3 (G protein subunit alpha transducin 3)
- TMEM217 (transmembrane protein 217)
- ZC3H11C (zinc finger CCCH-type containing 11C)
- GLRA3 (glycine receptor alpha 3)
- PRR4 (proline rich 4)
- LYPLA1 (lysophospholipase 1)
- NR4A3 (nuclear receptor subfamily 4 group A member 3)
- CLCF1 (cardiotrophin like cytokine factor 1)
- CHTF8 (chromosome transmission fidelity factor 8)
- TNFSF13 (TNF superfamily member 13)
- MSC (musculin)
- LMO1 (LIM domain only 1)
- CES4A (carboxylesterase 4A)
- REP15 (RAB15 effector protein)
- DLK1 (delta like non-canonical Notch ligand 1)
- WNT9B (Wnt family member 9B)
- MTMR11 (myotubularin related protein 11)
- PIWIL4 (piwi like RNA-mediated gene silencing 4)
- SP140 (SP140 nuclear body protein)
- C3orf80 (chromosome 3 open reading frame 80)
- GDA (guanine deaminase)
- ACHE (acetylcholinesterase (Yt blood group))
- PPP2R5A (protein phosphatase 2 regulatory subunit B'alpha)
- SPATA31G1 (SPATA31 subfamily G member 1)
- AKR7L (aldo-keto reductase family 7 like (gene/pseudogene))
- UPB1 (beta-ureidopropionase 1)
- AZGP1 (alpha-2-glycoprotein 1, zinc-binding)
- GPRC5A (G protein-coupled receptor class C group 5 member A)
- ONECUT2 (one cut homeobox 2)
- JMJD7 (jumonji domain containing 7)
- LRRK2 (leucine rich repeat kinase 2)
- TEX11 (testis expressed 11)
- ENTPD3 (ectonucleoside triphosphate diphosphohydrolase 3)
- ABCB1 (ATP binding cassette subfamily B member 1)
- MESP1 (mesoderm posterior bHLH transcription factor 1)
- ITGB7 (integrin subunit beta 7)
- NAP1L3 (nucleosome assembly protein 1 like 3)
- HSD17B1 (hydroxysteroid 17-beta dehydrogenase 1)
- FUT3 (fucosyltransferase 3 (Lewis blood group))
- SCRN2 (secernin 2)
- CNTF (ciliary neurotrophic factor)
- CYP2C18 (cytochrome P450 family 2 subfamily C member 18)
- P2RX7 (purinergic receptor P2X 7)
- DNAJB4 (DnaJ heat shock protein family (Hsp40) member B4)
- PHOSPHO1 (phosphoethanolamine/phosphocholine phosphatase 1)
- PIEZO1 (piezo type mechanosensitive ion channel component 1 (Er blood group))
- CTDSPL (CTD small phosphatase like)
- ZFAND5 (zinc finger AN1-type containing 5)
- MMRN2 (multimerin 2)
- ANAPC2 (anaphase promoting complex subunit 2)
- TEKT3 (tektin 3)
- ANGPT4 (angiopoietin 4)
- N4BP2L2 (NEDD4 binding protein 2 like 2)
- FTH1 (ferritin heavy chain 1)
- OTUD5 (OTU deubiquitinase 5)
- TNFAIP3 (TNF alpha induced protein 3)
- GJA1 (gap junction protein alpha 1)
- MAP4K2 (mitogen-activated protein kinase kinase kinase kinase 2)
- D2HGDH (D-2-hydroxyglutarate dehydrogenase)
- BABAM1 (BRISC and BRCA1 A complex member 1)
- S1PR1 (sphingosine-1-phosphate receptor 1)
- BAIAP3 (BAI1 associated protein 3)
- NOTCH1 (notch receptor 1)
- CENPM (centromere protein M)
- VWA5B1 (von Willebrand factor A domain containing 5B1)
- MAPDA (N6-Methyl-AMP deaminase)
- NFKBIB (NFKB inhibitor beta)
- STARD13 (StAR related lipid transfer domain containing 13)
- HPGD (15-hydroxyprostaglandin dehydrogenase)
- NBR1 (NBR1 autophagy cargo receptor)
- TYMS (thymidylate synthetase)
- UTP6 (UTP6 small subunit processome component)
- CLTA (clathrin light chain A)
- ZNF317 (zinc finger protein 317)
- PROCR (protein C receptor)
- PYCR3 (pyrroline-5-carboxylate reductase 3)
- ZNF200 (zinc finger protein 200)
- PCDHB9 (protocadherin beta 9)
- GABPA (GA binding protein transcription factor subunit alpha)
- SLC7A6 (solute carrier family 7 member 6)
- TLR5 (toll like receptor 5)
- VSTM4 (V-set and transmembrane domain containing 4)
- H2AJ (H2A.J histone)
- PDGFRB (platelet derived growth factor receptor beta)
- CCM2L (CCM2 like scaffold protein)
- POLH (DNA polymerase eta)
- ZNF772 (zinc finger protein 772)
- RUNX1T1 (RUNX1 partner transcriptional co-repressor 1)
- MYO15A (myosin XVA)
- PLEKHM2 (pleckstrin homology and RUN domain containing M2)
- METTL3 (methyltransferase 3, N6-adenosine-methyltransferase complex catalytic subunit)
- FGFR4 (fibroblast growth factor receptor 4)
- SEPHS1 (selenophosphate synthetase 1)
- NDUFA1 (NADH:ubiquinone oxidoreductase subunit A1)
- KTN1 (kinectin 1)
- AP5B1 (adaptor related protein complex 5 subunit beta 1)

Set: SYT7
synaptotagmin VII. This gene is a member of the synaptotagmin gene family and encodes a protein similar to other family members that mediate calcium-dependent regulation of membrane trafficking in synaptic transmission. A similar protein in rodents mediates hormone secretion and lysosome exocytosis. In humans, expression of this gene has been associated with prostate cancer. Alternatively spliced transcript variants encoding multiple isoforms have been observed for this gene. [provided by RefSeq, Oct 2011] (NCBI Entrez Gene Database, 9066)
